Gene set: Altretamine_NCI-H661
Species: Homo sapiens
Database: Harmonizome dataset Tahoe Therapeutics Tahoe 100M Perturbation Atlas
Description: Altretamine perturbation in NCI-H661 cell line (Tahoe Therapeutics)
Set type: drug perturbation
Association: gene-drug perturbation associations by differential expression of gene following drug perturbation
Measurement: gene expression by RNA-seq

Increased expression (100):
HSP90AB1 PEG10 HNRNPU TMSB4X TSC22D2 YES1 ZNF292 ARHGAP15 HNRNPA2B1 HSPD1 POTEF NPM1 THBS1 UACA ZFAND3 PABPC1 CSDE1 USP3 POLR2B PDE4D BCLAF1 HNRNPA1 MATR3 DNAJC5 WDR43
ITGB1 NCKAP1 ADAM9 ACSL3 PDGFC CALR KMT2E MCTP1 RLF CCT6A PUM1 TPM3 GPC3 PLEKHB2 NFKBIA COL5A2 PRPF8 SEMA3E FIGN NAMPT EWSR1 TWSG1 PPP4R1 CTNNB1 TXNRD1
CCNL1 EIF4G2 EEF1A1 YWHAE RAD23B FUBP1 ANXA5 SYNCRIP HSP90AA1 RBM39 YWHAQ MYH9 SFPQ CRY1 PPP1CB FXR1 EPB41L2 OSBPL9 UBR4 CLTC UBE2D3 EIF3A MEMO1 MTF2 PTP4A2
EIF4G1 TPR USP12 KDM1A ACTR3 UPP1 OLA1 SUPT5H SREK1 HNRNPA3 SF3B1 AZIN1 RTN4 LUC7L3 DDX5 ELOVL5 CALCR SEC63 NOP58 PROS1 MNAT1 TSR1 DHX15 LHFPL6 RYBP

Decreased expression (100):
HSPA5, CTNNA2, ERBB4, CADM2, GAPDH, COL11A1, CDH6, SIPA1L3, RALGAPA1, CTNNA3, ADGRL2, SNX6, PARD3B, WSB1, CDH10, MRPS6, PCLO, RBMS3, TNRC6B, SLC5A3, BMPR2, MDK, BACH2, ANKRD12, IRF2BP2,
ATXN2, RPS6, TTC28, PDIA3, HCN1, NTM, NEBL, EIF1, RPL35A, HDAC9, RPS8, IGF2BP3, CSMD3, ZC3HAV1, TMSB10, ZNF217, ARL6IP1, P4HA1, LOC102724023, RPS16, INTS6, IARS1, COL3A1, KDM3A, PLEKHA5,
NF1, TMTC2, SMYD3, PHIP, NR2F1, CDH4, ASAP1, TPT1, ARHGAP5, NRG1, KCTD16, NHSL1, SRPK2, SLIT2, GNAS, ATP9A, VPS13B, CDH19, PCDH9, MARCKS, RPL37, PCDH7, FAM177A1, NXN, TUT4,
CUX1, UBC, RCOR1, LPIN2, EIF4G3, SCD, TTC3, TUBA1B, CSNK1A1, TAS2R14, RSL1D1, ROBO1, USH2A, DLG1, BRWD1, HMGA2, CEP350, ACAP2, TNS3, KDM2A, RAB31, RPL9, CDK13, SSH2, SREBF2
